Procarbazine-54 mg/kg in Water-Rat-Liver-0.25d
Rattus norvegicus, Enrichr library DrugMatrix

Set type: genes differentially expressed in rat or human cells and tissues after a compound
Resource: https://ntp.niehs.nih.gov/drugmatrix/

Up-regulated or higher (312):
Abcc6, Abhd14b, Acaa1b, Acadvl, Acox2, Acsl4, Adamtsl4, Adh1c, Adi1, Agxt2, Ak3, Akr1a1, Akr1d1, Akr7a3, Alas2, Alb, Aldh3a2, Alox15, Amacr, Ap2m1, Apcs, Apoa2, Apoa5, Apoe, Araf,
ARD1, Arf5, Aspg, Tat, Atp5mc2, Atp5pb, Atp6ap2, Atp6v1c1, Atp6v1h, Baat, Babam2, Banf1, Bola3, Bri3, Bsg, Bzw1, C13h1orf115, C18h18orf32, C1qa, C4bpa, C9, Ca3, Camk1, Cavin3, Cd1d1,
Cd302, Cd63, Cdc42, Ces1c, Cideb, Cisd1, Clcn1, Clec4f, Clu, Coa5, Comt, Copb2, Cops9, Cox14, Cox19, Cp, Cpn1, Cpq, Cpt1a, Creg1, Crem, Csad, Ctdsp1, Ctss, Cyb5a,
Cyp17a1, Cyp2c11, Cyp2c22, Cyp7a1, Dao, Dcxr, Degs1, Dennd5a, Dhrs1, Dio1, Dmac1, Dmgdh, Eif3g, Eif4ebp1, Eif5, Enpp2, Ephx2, Fabp7, Fbxw11, Fcf1, Fkbp1a, Fmo1, Fmo5, G0s2, Gadd45a,
Gadd45gip1, Gars1, Gc, Gda, Gjb1, Glod5, Glyatl2, Grpel1, Gsta2, Gstm1, Gstp1, Gstt3, Gtf2b, Guk1, Gusb, Haao, Hacl1, Hal, Herpud1, Higd2a, HIST1H4B, Hp, Hpn, Hprt1, Hrg,
Hsd17b2, HSD3B, Hspa8, Hspb8, Iah1, Ibsp, Id3, Idh3g, Inhbe, Itga7, Jagn1, Jtb, Kgd4, Khk, Klkb1, Lage3, Lamtor1, Larp7, Lcat, LOC679725, Lsm10, Macrod1, Maf1, Manbal, Mat2b,
Mbd3, Mbl1, Mcee, Mgat1, Mpst, Mrfap1, Mrpl15, Mrpl17, Mrpl28, Mrpl9, Mrps16, Mrps24, Mrps5, Msmo1, Msrb1, Mst1, Mtarc2, Mtch2, Mvk, Ncln, Ndufaf8, Ndufb11, Ndufb8, Ndufs7, Nedd4,
Nedd8, Nipsnap1, Nit1, Nlgn2, Nme3, Npc2, Npm1, Nr0b2, Nr1h4, Nr1i2, Nubp1, Orm1, P4hb, Pacsin3, Pbld1, Pcp4l1, Pecr, Pemt, Pfdn1, Pgam1, Pgrmc1, Phb2, Pigr, Pitpnb, Pklr,
Plg, Pold4, Pole4, Polr2c, Polr2i, Popdc2, Ppa1, Ppp1cc, Ppp2r1b, Prdx2, Prkag1, Prph, Psma1, Psma6, Psmb10, Psmb7, Psmc1, Psmc4, Psmc5, Psmd11, Psmd3, Psmd4, Psme1, Pttg1ip, Puf60,
Pxmp4, Rab29, Rack1, Rarres2, Retsat, Rexo2, Rnd2, Rnf5, Rpl12, Rps6, Rraga, RT1-Da, Sar1b, Sars1, Sc5d, Sccpdh, Sds, Sec11a, Selenbp1, Selenop, Serpina3c, Serpina3n, Serpind1, Sert1, Sf3b2,
Shmt2, Slc10a1, Slc17a5, Slc22a18, Slc22a7, Slc25a10, Slc25a20, Slc25a3, Slc25a33, Slc27a2, Slc2a2, Slc31a2, Slc37a4, Slc66a2, Slc6a12, Slc6a13, Smad5, Smim14, Snx3, Spp2, Srm, Srsf11, Srsf5, Ssna1, Stap2,
Stbd1, Stmp1, Sult1e1, Dst, Tacr1, Taldo1, Tcp1, Tfg, Timm13, Tmem126a, Tmem14c, Tmem176a, Tmem205, Tmem256, Tmpo, Tmt1a, Tmub1, Tor1a, Tprg1l, Tram1, Trir, Tsku, Tst, Ttc1, Ttn,
Tuba1b, Tubb4b, Txnip, Ube2b, Ubl4a, Ubqln4, Ugt2b15, Urah, Usp2, Vkorc1, Vps29, Wbp2

Down-regulated or lower (288):
Aadac, Aadat, Abat, Acaa2, Acadl, Acadm, Acads, Acat1, Acly, Acta2, Adhfe1, Adra2b, Adtrp, Auh, Agt, Ak2, Akr1c14, Aldh6a1, Amfr, Ang, Ankrd13c, Apoa1, Apoc1, As3mt, Asgr1,
Atp13a1, Atp5f1a, Atp5f1c, Atp5mc1, Atp5mf, Atp5po, Avpr1a, Azgp1, Bach1, Bcap31, Bckdhb, Bkgd, C17h6orf62-ps1, C1s, C2, C3, C4bpb, Calm2, Carhsp1, Cbs, Ccl6, Cct2, Cd74, Cdc50a, Cdh1,
Cdo1, Cfi, Cfl1, Chchd3, Chdh, Chmp5, Chpt1, Churc1, Clpx, Clta, Cltc, Cmbl, Cox7b, Cr1l, Cth, Cyp1a2, Cyp3a18, Cyp3a23-3a1, Cyp4f6, Cyp51, Decr1, Depp1, Dgat2, Dhtkd1, Dnaja2,
Dnajc3, Dpyd, Dstn, Ebpl, Ece1, Eci3, Eef1b2, Eef1g, Ehhadh, Ei24, Eif3h, Emc3, Enpep, Enpp3, Ephx1, Esd, Etfb, Ethe1, F10, Fabp1, Fads1, Fads2, Fah, Fam120a, Fam162a,
Fbp1, Fetub, Fgb, Fh, Ftcd, Fth1, Fuca1, G6pc1, Gabarap, Gamt, Gbe1, Gch1, Gchfr, Gckr, Gdi2, Glul, Gnpnat1, Gspt1, Gsta3, Hadh, Hdac1, Hdip1, Hibadh, Hmgb1, Hmgn1,
Hnrnpk, Hnrnpm, Hsbp1, Hspa5, Insig2, Irak1, Isca2, Itih4, Kank1, Kdelr2, Kmo, Lamtor2, Ldha, Ldhal1, Lhpp, Lipc, LOC685548, Lrpprc, Ltap1, Luc7l2, Lypla1, Manf, Maob, Map2k5, Mdh2,
Mgat4b, Mgmt, Mgst1, Mif, Mrpl27, Mrpl32, Mrpl41, Mrps30, Mrps35, Mtss1, Mtx2, Mxd4, Myh9, Nap1l4, Ndfip1, Ndufa3, Ndufb5, Ndufb7, Ndufs2, Ndufv2, Nfib, Ninj1, Nipsnap3a, Nit2, Nme2,
Nrbp2, Nrep, Nudt4, Os9, Otc, Pacc1, Park7, Pcbp1, Pck1, Pdia3, Pdlim1, Perp, Pgcka1, Plaat3, Pmpca, Pon1, Pon2, Ppcs, Prdx1, Prkd3, Psma5, Psmb4, Psme2, Psme4, Pts,
Pxmp2, Ran, Rbbp7, Rbis, Rbm39, Rbp1, Reep6, Rfc1, RGD1565157, Rida, Rnase4, Rnaset2, Rnf128, Rnf130, Rnls, Rpl10, Rpl23, Rpl29, Rpl32, Rpl35a, Rpl39, Rps10, Rps11, Rps17, Rps3a,
Rps5, Rps8, Rpsa, Scp2, Sdc2, Sdf4, Sdhd, Selenof, Selenoh, Serpina10, Serpina3m, Slco2b1, Smpdl3a, Snw1, Sod1, Son, Sorbs1, Spcs3, Srd5a1, Ssr3, St3gal6, Stac3, Stard10, Stmn1, Sult1a1,
SULT1C1, Sult2a1, Sypl1, Tbca, Tgoln2, Timm10, Tm9sf2, Tmbim6, Tmed2, Tmed7, Tmed9, Tmem135, Tmem150a, Tmem183a, Tmem254, Tpt1, Trpm7, Tsc22d1, Tspan31, Uba2, Ubl3, Ugp2, UGT1A6, Upb1, Uqcrc2,
Uqcrh, Use1, Usp33, Vdac3, Vegfa, Vmp1, Vtn, Washc3, Wbp1l, Ybx1, Zc3h15-ps3, Zfand6, Zfp36l1
